mepyramine-1568
Homo sapiens, Harmonizome dataset CMAP Signatures of Differentially Expressed Genes for Small Molecules

Set type: small molecule perturbation
Association: gene-small molecule associations by differential expression of gene following small molecule perturbation
Measurement: gene expression by microarray

Increased expression (98):
- ACVRL1 (activin A receptor like type 1)
- SERINC5 (serine incorporator 5)
- IFT25 (intraflagellar transport 25)
- YARS2 (tyrosyl-tRNA synthetase 2)
- MRTFA (myocardin related transcription factor A)
- SPRY4 (sprouty RTK signaling antagonist 4)
- RPS6KB1 (ribosomal protein S6 kinase B1)
- PLCG1 (phospholipase C gamma 1)
- NEK3 (NIMA related kinase 3)
- ACTC1 (actin alpha cardiac muscle 1)
- BMP2K (BMP2 inducible kinase)
- SNTB1 (syntrophin beta 1)
- LOC202181
- BMP7 (bone morphogenetic protein 7)
- RWDD3 (RWD domain containing 3)
- RPS11 (ribosomal protein S11)
- PSIP1 (PC4 and SRSF1 interacting protein 1)
- DCAF8 (DDB1 and CUL4 associated factor 8)
- DUSP2 (dual specificity phosphatase 2)
- SRSF7 (serine and arginine rich splicing factor 7)
- RUNX1 (RUNX family transcription factor 1)
- SAG (S-antigen visual arrestin)
- RANBP3 (RAN binding protein 3)
- SOAT1 (sterol O-acyltransferase 1)
- THUMPD1 (THUMP domain 1 NAT10 acetyltransferase adaptor)
- TSC22D2 (TSC22 domain family member 2)
- SIRT6 (sirtuin 6)
- SUGP1 (SURP and G-patch domain containing 1)
- MYO1C (myosin IC)
- F3 (coagulation factor III, tissue factor)
- HIRA (histone cell cycle regulator)
- ARHGAP33 (Rho GTPase activating protein 33)
- CLIC4 (CLIC family member 4)
- CORO7 (coronin 7)
- CEND1 (cell cycle exit and neuronal differentiation 1)
- PARP16 (poly(ADP-ribose) polymerase family member 16)
- GIMAP5 (GTPase, IMAP family member 5)
- RBBP5 (RB binding protein 5, histone lysine methyltransferase complex subunit)
- RIPK1 (receptor interacting serine/threonine kinase 1)
- ZSCAN32 (zinc finger and SCAN domain containing 32)
- SLC35E1 (solute carrier family 35 member E1)
- KIFC1 (kinesin family member C1)
- EHBP1 (EH domain binding protein 1)
- MS4A6A (membrane spanning 4-domains A6A)
- SLC67A1-AS (SLC67A1 antisense RNA)
- BMAL1 (basic helix-loop-helix ARNT like 1)
- PRPSAP2 (phosphoribosyl pyrophosphate synthetase associated protein 2)
- KCNH2 (potassium voltage-gated channel subfamily H member 2)
- PRKCA (protein kinase C alpha)
- CDC42 (cell division cycle 42)
- GSK3A (glycogen synthase kinase 3 alpha)
- SMC5 (structural maintenance of chromosomes 5)
- BAX (BCL2 associated X, apoptosis regulator)
- DOK5 (docking protein 5)
- BMPR1A (bone morphogenetic protein receptor type 1A)
- CD177 (CD177 molecule)
- HSF1 (heat shock transcription factor 1)
- TM2D1 (TM2 domain containing 1)
- RAB22A (RAB22A, member RAS oncogene family)
- TLCD3A (TLC domain containing 3A)
- GNAZ (G protein subunit alpha z)
- LDAF1 (lipid droplet assembly factor 1)
- LRRK1 (leucine rich repeat kinase 1)
- SDHAF3 (succinate dehydrogenase complex assembly factor 3)
- FSCN1 (fascin actin-bundling protein 1)
- HEG1 (heart development protein with EGF like domains 1)
- TIA1 (TIA1 cytotoxic granule associated RNA binding protein)
- PIK3C2B (phosphatidylinositol-4-phosphate 3-kinase catalytic subunit type 2 beta)
- MYCL (MYCL proto-oncogene, bHLH transcription factor)
- SOD2 (superoxide dismutase 2)
- MAP2K3 (mitogen-activated protein kinase kinase 3)
- CTBP2 (C-terminal binding protein 2)
- FBXW4 (F-box and WD repeat domain containing 4)
- ITGAM (integrin subunit alpha M)
- ADCY6 (adenylate cyclase 6)
- ZMYM1 (zinc finger MYM-type containing 1)
- PRRC2B (proline rich coiled-coil 2B)
- KTN1 (kinectin 1)
- E2F1 (E2F transcription factor 1)
- PLS1 (plastin 1)
- KRIT1 (KRIT1 ankyrin repeat containing)
- TDRD3 (tudor domain containing 3)
- ABHD3 (abhydrolase domain containing 3, phospholipase)
- POU5F1B (POU class 5 homeobox 1B)
- G3BP1 (G3BP stress granule assembly factor 1)
- SLC39A1 (solute carrier family 39 member 1)
- AXIN1 (axin 1)
- ADAMTS13 (ADAM metallopeptidase with thrombospondin type 1 motif 13)
- CUL5 (cullin 5)
- C8orf44 (chromosome 8 putative open reading frame 44)
- LINC00339 (long independently transcribed non-coding RNA 339)
- CIAO1 (cytosolic iron-sulfur assembly component 1)
- POGZ (pogo transposable element derived with ZNF domain)
- NDRG2 (NDRG family member 2)
- RPL23AP7 (ribosomal protein L23a pseudogene 7)
- AKAP8L (A-kinase anchoring protein 8 like)
- SSBP2 (single stranded DNA binding protein 2)
- LMAN2L (lectin, mannose binding 2 like)

Decreased expression (100):
- TIAM2 (TIAM Rac1 associated GEF 2)
- HRAS (HRas proto-oncogene, GTPase)
- SH2D2A (SH2 domain containing 2A)
- AKIRIN1 (akirin 1)
- PTGES2 (prostaglandin E synthase 2)
- SKA1 (spindle and kinetochore associated complex subunit 1)
- CCZ1B (CCZ1B vacuolar protein trafficking and biogenesis associated)
- CHST2 (carbohydrate sulfotransferase 2)
- C1GALT1C1 (C1GALT1 specific chaperone 1)
- TMEM62 (transmembrane protein 62)
- CHKB (choline kinase beta)
- GSTA4 (glutathione S-transferase alpha 4)
- BCL7C (BAF chromatin remodeling complex subunit BCL7C)
- RHBDD3 (rhomboid domain containing 3)
- APOD (apolipoprotein D)
- WDR19 (WD repeat domain 19)
- APOBR (apolipoprotein B receptor)
- TMPRSS6 (transmembrane serine protease 6)
- CLPB (ClpB family mitochondrial disaggregase)
- FAM114A1 (family with sequence similarity 114 member A1)
- LMBR1L (limb development membrane protein 1 like)
- TESK2 (testis associated actin remodelling kinase 2)
- HIVEP3 (HIVEP zinc finger 3)
- FPGS (folylpolyglutamate synthase)
- CHRNA2 (cholinergic receptor nicotinic alpha 2 subunit)
- AATF (apoptosis antagonizing transcription factor)
- BCL7B (BAF chromatin remodeling complex subunit BCL7B)
- PSMC3 (proteasome 26S subunit, ATPase 3)
- SCML1 (Scm polycomb group protein like 1)
- MON1B (MON1 vesicular trafficking associated B)
- ATP13A1 (ATPase 13A1)
- LOC642236
- GRPR (gastrin releasing peptide receptor)
- RHOC (ras homolog family member C)
- TUBA4B (tubulin alpha 4b)
- CEP85 (centrosomal protein 85)
- RAB3IL1 (RAB3A interacting protein like 1)
- SETD1B (SET domain containing 1B, histone lysine methyltransferase)
- ZNF33B (zinc finger protein 33B)
- ADAT1 (adenosine deaminase tRNA specific 1)
- DDIT3 (DNA damage inducible transcript 3)
- CDC34 (cell division cycle 34, ubiquitin conjugating enzyme)
- MIS18BP1 (MIS18 binding protein 1)
- TMEM242 (transmembrane protein 242)
- TRPM2 (transient receptor potential cation channel subfamily M member 2)
- TLE5 (TLE family member 5, transcriptional modulator)
- GPR27 (G protein-coupled receptor 27)
- IL4R (interleukin 4 receptor)
- PCTP (phosphatidylcholine transfer protein)
- SIPA1 (signal-induced proliferation-associated 1)
- NAA15 (N-alpha-acetyltransferase 15, NatA auxiliary subunit)
- GTF2IRD1 (GTF2I repeat domain containing 1)
- SND1-IT1 (SND1 intronic transcript 1)
- CSTF3 (cleavage stimulation factor subunit 3)
- THAP4 (THAP domain containing 4)
- RAB1B (RAB1B, member RAS oncogene family)
- DPH2 (diphthamide biosynthesis 2)
- RASA2 (RAS p21 protein activator 2)
- WDR46 (WD repeat domain 46)
- FCHO1 (FCH and mu domain containing endocytic adaptor 1)
- WDR82 (WD repeat domain 82)
- ABCA11P (ATP binding cassette subfamily A member 11, pseudogene)
- GTF2E1 (general transcription factor IIE subunit 1)
- ZNF529 (zinc finger protein 529)
- C1QTNF1 (C1q and TNF related 1)
- ELMO1 (engulfment and cell motility 1)
- MCAT (malonyl-CoA-acyl carrier protein transacylase)
- SCAMP5 (secretory carrier membrane protein 5)
- COG7 (component of oligomeric golgi complex 7)
- FBXO31 (F-box protein 31)
- BAHCC1 (BAH domain and coiled-coil containing 1)
- IFITM3 (interferon induced transmembrane protein 3)
- HNRNPF (heterogeneous nuclear ribonucleoprotein F)
- FAM193B (family with sequence similarity 193 member B)
- DRAM1 (DNA damage regulated autophagy modulator 1)
- ALPK1 (alpha kinase 1)
- LTB (lymphotoxin beta)
- PRMT5 (protein arginine methyltransferase 5)
- CD82 (CD82 molecule)
- DMBT1 (deleted in malignant brain tumors 1)
- RAB4B (RAB4B, member RAS oncogene family)
- LSP1 (lymphocyte specific protein 1)
- TMED1 (transmembrane p24 trafficking protein 1)
- CRYM (crystallin mu)
- RPL23AP32 (ribosomal protein L23a pseudogene 32)
- MINDY1 (MINDY lysine 48 deubiquitinase 1)
- RNPEPL1 (arginyl aminopeptidase like 1)
- GLOD4 (glyoxalase domain containing 4)
- SPEF1 (sperm flagellar and cilia associated 1)
- PSMD3 (proteasome 26S subunit, non-ATPase 3)
- OR1D2 (olfactory receptor family 1 subfamily D member 2)
- CPNE1 (copine 1)
- PUS1 (pseudouridine synthase 1)
- PHLPP1 (PH domain and leucine rich repeat protein phosphatase 1)
- PNPLA6 (patatin like domain 6, lysophospholipase)
- SLC39A7 (solute carrier family 39 member 7)
- GPR137B (G protein-coupled receptor 137B)
- CAPG (capping actin protein, gelsolin like)
- PEF1 (penta-EF-hand domain containing 1)
- ACOT9 (acyl-CoA thioesterase 9)
